Organism: Homo sapiens
Source: Harmonizome dataset Carcinogenome Chemical Perturbation Carcinogenicity Signatures
Set type: small molecule perturbation
Association: gene-small molecule perturbation associations by differential expression of gene following small molecule perturbation
Measurement: gene expression by L1000 assay

Increased expression (1000):
WIF1, DLK1, COLEC10, ARRB2, ATRNL1, OTOR, ZFPM2, ZNF132, LILRA6, CHST4, PYHIN1, PRKCE, TRHDE, INHBC, HTR1E, TAAR2, PLA2G15, TEX15, SYP, IMPG2, CCDC181, SLC8A2, SLC17A7, KIF5A, TLR8,
KIAA1549L, SHC3, GPR63, CINP, MYO16, CABP5, CCDC169-SOHLH2, RRH, LGI2, CCR8, SNTG1, RPUSD2, GRAP2, TAS2R4, DNAJC17, B4GALNT1, AIPL1, FAM110B, KCNJ6, GPR162, SORCS3, RBMY1J, OR7E24, ART4, ADCYAP1R1,
KCNMB4, ZNF175, VPS50, GRM6, KCNV1, ZNF507, TLL2, PIK3CA, PEX5L, APBB1IP, GFM1, RIMBP2, SCN9A, PRH1-TAS2R14, CYP7B1, DRD5, FCGR2B, SV2A, OR10H3, KRT83, AGTR2, GRIN2A, CCDC102B, DNAH7, GRM7,
GPR85, SCN8A, CD101, KIR3DL3, OR2H1, WRNIP1, CCDC71, FAM117A, OR2B2, UNC5C, ADCYAP1, CD300C, DOK5, GRM5, STXBP5L, GOLGA6B, LRRTM2, TGFB3, ARMCX5-GPRASP2, CELA2B, NRXN1, ANKRD34C, TFDP2, SMIM41, TAS2R16,
NEUROD1, GFRA4, IFFO1, FPR3, ETV3, SALL2, DGKG, MMP13, ZNF287, FAABTP, TAS2R13, CTXND1, THEMIS2, PILRA, GPATCH2L, MC5R, CNNM2, MAGEC2, PROZ, FRMPD4, GAGE1, PKIA, ZNF821, AFAP1, SLC24A4,
TRIM49D2, RPGRIP1L, CABP1, SERPIND1, DCC, CCDC86, IKZF2, MAGEL2, PDE1C, ZNF157, COL19A1, FKRP, ITGA4, FGF14, PLGLB2, CNOT3, SPINT4, GRIN2B, ADAM30, ZNF559-ZNF177, PREX2, PPFIA2, CD1E, TRIM49B, KALRN,
OR7C1, MARCHF1, SIGLEC9, CDH20, OR1A1, PPFIA3, PLPPR4, ABI3BP, ARHGAP24, PRR3, BSN, SOX5, CEP41, CLDN14, AK5, PCDHB8, ZNF221, ST7L, MOCS1, NMBR, SARM1, ARL4D, LGALS13, CYSLTR2, ADAM21,
MYO3A, TNFSF8, KCNJ1, SLC15A3, LRRC32, TRMT9B, KLHDC8A, CR1, ZNF816, FBXL7, KCNA1, CASR, LZTS3, DAO, ONECUT1, GPR21, CNKSR2, TSHB, GPRIN2, THRB, AP4M1, GNRHR, PLCL2, SLITRK2, SYN1,
CSRNP3, HAO1, NID1, B3GALT1, DUSP9, CD4, LIN37, PLA2R1, KCNJ9, GRIA4, ZNF549, TREM1, MCF2L2, OR12D3, MMP27, CNMD, ICAM1, BTNL2, RCBTB2, TRIB1, IL7, TERT, PCDHGA11, PHAF1, CNGA3,
ACAN, GHRH, ZNF225, CD37, AMOT, SNAI1, ZNF345, GNG13, TBR1, HRH4, CD86, CTAGE1, ADAMTS20, HOXC5, OR1G1, USH2A, ANKRD37, TBC1D17, ETV5, LIN7B, CRYBA4, MSR1, TAS2R8, SCN2A, PIK3R5,
FGL2, KCND2, NOX3, INKA2, IQSEC3, SRY, MYH15, UCP1, CHRNA6, NTHL1, SLIT3, INSL5, PGLYRP4, ZNG1A, SLC6A1, KIF26B, CD84, PSKH1, CD1B, ZBTB3, AANAT, PTPRJ, SDC2, CIITA, OR5I1,
CFHR3, ASGR2, TRPC6, FGF23, MTNR1A, ZNF749, FGR, SEMA7A, DGKI, GABRG3, PDGFRA, GFOD2, CYP3A7-CYP3A51P, ST8SIA5, SIX6, ANKRD44, ELMO1, ICAM5, GPR15, PTPRN, NHLH1, RFX3, CPSF4, CNPY3, IKZF3,
TUBA8, EFNA2, CCDC177, SLC30A4, RNASE6, FGF7, CHD6, ZFP37, TAAR5, CACNG3, VENTX, RAD51B, FGF5, IFNA16, PPEF2, NAA11, FN3K, EFEMP2, DOC2A, CYB5R5, ABCD2, ARHGAP9, TLR4, CCR2, NXPH4,
RADX, DENND2A, AGK, GTPBP10, FRY, TAS2R10, FGD2, KRT12, EMX2, PAX1, GHRHR, IL25, SLC18A1, SPACA1, CDKL3, ARHGAP22, STMN3, EFR3B, AMT, TMOD2, NXF3, SRCAP, KCNB1, NCAM2, HOXA2,
LUZP4, C5AR1, FCGR3B, BTBD8, CNGA1, ASIC2, CNPY3-GNMT, JHY, FSHR, GJA9, AKAP5, SPIN2A, RAD54B, PNLIPRP1, GCNT4, NSUN7, GDF10, DLGAP2, DENND2B, SNTG2, MROH9, OPCML, TEX12, OR2W1, CAMK1D,
ADAM22, KCNIP1, CDY1, GLRA1, RASA4B, ZNF26, IFNW1, LOC124907012, STARD8, KIAA0408, NRSN2, RAD21L1, CNTNAP3B, ZNF343, BMP10, WNT2B, CD1D, GPR176, CD300A, SYN2, ADH1A, CD1C, PCDHB1, PCDHA3, GLT8D2,
FAM90A1, ITIH1, ST6GAL1, PSME3IP1, ARL4C, RIT2, SLITRK3, ST8SIA3, NTNG2, EFNB3, OR1A2, BMP15, CHRNB4, DNAI4, ASCL3, DIAPH3, HBA1, KRT35, NPY4R2, NRXN3, PCDHA6, COQ8B, TMLHE, GJD3, PRND,
KRT32, DENND4A, BEND5, CFAP68, B3GAT1, MIMS2, TTC21B, ADGRF1, MAPK10, TRPM8, TRPC5, SH2B3, IMPG1, GALR1, PPP2R2B, KCNV2, B3GALT5, MGAM2, STON1-GTF2A1L, SRR, CRMP1, TMEM143, SLC11A1, ZNF804A, OR2S2,
TDRKH, IKZF1, USP27X, SLC2A10, ELAVL4, KIR3DL1, CAMK4, OLFML1, PPFIA4, NDST3, STX11, MASP1, ZNF585B, RFPL1, ASGR1, PRSS23, HCN4, RHEX, EGF, CA10, ZFP2, SCN4A, MAGEB4, ARHGEF9, C8B,
ZIM2, ZNF154, TAS2R3, SIGLEC6, HTR3B, SPATA6L, SPATA17, MS4A2, RNLS, PTTG2, BEST2, NYX, PAH, SIRPB1, DGKB, DDO, ZNF835, GNA14, ST8SIA4, OTUD7B, BEAN1, NPHP1, IFNAR1, ZNF415, FUT1,
GPRC5D, SPHK2, SERPINA7, LOC124903372, COPZ2, SKI, ADAM2, HTR6, PNLIPRP2, GEMIN8, SPICE1, CYP26A1, PTGDR2, ADRA1A, CNTN5, SSTR2, GP5, NDUFAF5, SLC5A4, APOBEC3G, H4C7, CDK3, GNAT2, SPTBN5, KCNQ3,
TACR3, ADAM18, IL12A, IFNA2, SCAI, ZNF253, AQP8, CACNG2, KRTAP2-3, PDE6H, PON1, PTPN7, IFNA8, GABRA4, CFAP69, OR10J1, CSF1, KIR2DS4, TDRD1, HAND2, CYBB, PTPRD, TBL1Y, ARHGAP6, SCG3,
NRGN, CLEC4M, S1PR2, SCN3A, KIAA0319, ZP2, ACSM5, CYP4A11, ARHGEF12, SLC6A5, NHERF4, SLC17A2, LRRC15, GPRASP1, PARP11, ATP6V1G2, FTCD, CD160, CRELD1, SLC38A4, CETN1, BRINP1, RAVER2, GRM2, AGBL2,
ZFP91, CHRM2, VN1R1, ATOH1, SAMSN1, FAM131B, FBXO41, KLK15, OR2J2, HID1, MAGIX, TEF, PAPOLG, GNAT1, CPNE2, MLNR, TFPT, DKK2, RASA2, IL1RAPL2, GRIA1, ZNF235, ANKS1B, SCN11A, PRDM9,
ABCG4, MRPS18A, GNGT1, AMBP, PLA2G2F, TIGD6, TRO, CBL, APOBR, DNAH2, POM121L2, OR11A1, RNF25, GRIK1, ITIH4, MYCT1, KCND1, CRIPTO3, ADGRE3, LOC102725023, CCL16, ABCF1, RASA3, IFNA5, VAV1,
NAGA, F9, DIPK2B, ASXL3, RIMS1, ERN1, NLRP3, BBS9, CEP164, ZIC3, IL26, TAS2R9, ACVR2B, MTSS2, CAND2, CNGB1, TRPV2, ZNF234, PAX8, PDIA5, CCR1, LBX1, DKK3, DNAAF3, MAPK11,
GPR50, KCNJ4, SCN3B, MPIG6B, PRKG1, PAX4, S1PR5, GABRA3, ZNF423, IRAK3, PSORS1C1, FGF3, POU1F1, NR0B1, CA1, ANGPTL3, TMEM8B, C8A, SIRT4, SYNDIG1, TBCEL, GPR25, BRSK2, ZNF780B, PDE12,
RBPJL, LMAN2L, SLC8A1, LRCH1, IL9, CPLX3, CALHM2, DNAH6, LOXL1, LYPD1, GRPR, B3GALT2, KCNJ5, ITGB3, MCHR1, TCEANC2, JCAD, FETUB, FAM135A, P3H3, ADCY10, CDH9, IFNA1, MMP16, MAPK7,
ADRA1B, IL1B, IQSEC2, PVRIG, AP3B2, IL5RA, OR7A5, CA5A, GK2, NEU2, MTMR7, ZNF141, FANCF, CNNM1, MYO15A, GSTM2, GRID2, CENPO, ITGA8, ZNF93, FGF12, TNR, EN1, TRPC4, CCDC33,
GLRA3, XRCC3, ARHGEF26, CD302, NGF, ZNF331, GML, SLC25A30, BPY2B, TRHR, TFDP3, FSCN2, PCSK1, GINS1, PLG, ST3GAL2, DRC3, GTF2IRD2B, SLC17A4, SOX3, SNCB, LRRTM4, KCNK10, POU6F1, HINFP,
MAGEC3, LCOR, GLI2, NME8, CFAP43, CCDC82, OR3A2, FEZF2, PF4V1, PRDM16, GNG3, MXRA5, TAB1, NDST2, OR12D2, TCEA2, SUSD4, EMC9, NTN3, SERPINF2, CROT, CLIP3, UGT2B4, ZNF548, VIPR1,
MYH4, C3AR1, TBX6, CACNA1C, BET1L, TMPRSS6, PTGIR, TEX14, LPA, FLRT1, OR2J3, KDM4D, BCKDK, PCDHGA8, UBE2L6, KLRD1, CCN5, KLRF1, FOXL2, RNF17, STIMATE, GSE1, SPSB1, KNL1, CCDC28B,
BHMT, DDX25, TLN2, SEPTIN4, KCNB2, SCG2, OR7A17, CPAMD8, LRRC8B, FBXL12, PURG, PRSS16, CHRNB3, RDH16, THPO, PAX3, CDT1, HLX, RAB40A, KLRC4, ZNF471, GNB3, BCL9, MPPED1, FBF1,
HOXD11, PLCB1, ZBTB39, CD33, ADAMTS12, HOOK3, OSGIN2, TP73, PRMT7, ANGPTL2, KCNK2, HOXB8, TLX2, RIC3, ZNF674, LHCGR, NPBWR2, KCNJ14, GPR32, SOX2, ZNF80, RECK, ANP32D, BFSP2, GIPR,
INSL6, SHH, TRIM10, ZNF74, CA5B, ZBTB44, SLC14A1, IL1R1, FSHB, TSSC4, TMEM223, FCAR, DNAH9, MLLT1, CDH10, EPB41L5, CIBAR1, ZBTB33, MPP2, TAS2R7, DNAJC28, MILR1, SMG9, ZNF385D, CLEC5A,
PLEKHO1, REM1, CCDC144A, ITGA1, PHKG2, SLC2A14, GPLD1, RIMS2, APOF, GHR, ZNF155, SP4, GP6, FMO3, ZNF3, NPVF, RGS17, TMEM120B, CBFA2T3, C8G, THNSL1, KIF25, ATG10, DRP2, OR1E2,
SPO11, MTMR10, ADCY2, NEUROG2, KMT2D, CDADC1, ADRA2B, ASCL2, RAG1, DIRAS2, TPO, CADM3, GABRB2, SEMA3E, SARDH, PCLO, PPM1E, EMX1, CHST1, PLPPR1, TEX13B, NEU3, SLC9A3, PPARA, MSI1,
DOK2, STEEP1, UBQLN3, SULT2A1, GFRA2, RGL4, MASP2, SUV39H2, POU4F2, P2RY4, CASS4, TBC1D30, BAIAP3, PCDHA9, ERO1B, AGBL3, CDO1, KLHL29, LHX2, SLC2A4, GSC2, CALCR, ZNF202, GPR132, MAMLD1,
OR7C2, MC2R, ZNF506, HTR1D, TAF13, LBP, SLFN12, TAGLN3, POU6F2, ZPBP, LUZP2, ATP8B3, ARHGAP28, SLC5A7, DRD3, GDAP2, MUC4, KRTAP9-9, GRK4, FARP1, TRPM6, NEUROD6, RAG2, CFAP46, IAPP,
MOSPD1, DPYD, CYP4F8, CRYBB1, GPR75, AVPR2, OR2F1, MSH4, OR1E1, MED9, CILK1, ARMCX4, CTNND2, EYA3, CAMK1G, HS3ST3B1, EXOC6B, WNT6, CD200R1, REC8, INHBE, HTR1B, RAB11FIP3, ACKR5, CCL7

Decreased expression (1000):
KRT14 TM9SF2 UFM1 ANXA3 ASCC3 SLC25A46 MSMO1 LRP10 RGS2 HSPB1 KIF14 ELOVL6 IARS2 PLK2 ZDHHC6 MYC DSG2 KHDC4 CDK7 STOM MT2A ZBTB35 COL17A1 TUBB6 YME1L1
CLTC MVP OAT JTB EBNA1BP2 PPIC TARS1 KCNK1 PIGG CREG1 NUDT9 KRT17 PYGL IDI1 PUF60 ACOT9 DDX5 KRT10 RAB4A LPGAT1 VDAC1 CAMLG SLIRP PTGES IL18
CD58 ZBTB11 INPP4B CCT3 ATP6V1G1 MTPAP CTSL MPZL1 HACD2 UTP11 CAP1 DNAJC1 STAMBP UROS MCUR1 CNDP2 SACM1L KIFBP KIF5B SLC52A2 VPS4B EPRS1 GOLGA4 CLOCK ZMPSTE24
SLC39A6 ANXA7 SLC35F2 SAR1B BZW1 FSTL3 HEBP1 SPRR1B GTF2A2 CAB39 OXA1L TMEM267 IARS1 RTRAF HSD17B7 RPS15A TXNDC9 MICU2 UBA3 PDCD6IP SHOC2 ARL6IP5 SKP1 SDHB S100A14
NEK7 C2CD5 RPS27A DDX46 DHX29 BAG3 ALG8 LAMTOR3 PPP2CA HERPUD1 SLC22A5 DGAT1 DNM1L ABCE1 SERINC1 HSP90AA1 LYPLA1 SLC25A3 MEX3C ACTG1 ORMDL2 MTDH ACTR10 ASAH1 GFUS
ATP1B3 NDUFB1 ITPRID2 EPPK1 JPT1 SKIC2 CDPF1 ZDHHC24 ADRB2 SREK1 AKT1 KPNA3 NNT AXIN1 PSMG1 SYNGAP1 HMGCS1 PPCS MST1R HSPA4L SKIC3 CLPX TMED7 CYP51A1 PIGH
TRAPPC3 CMC2 ACBD3 TMEM87A MUL1 BTBD1 REXO2 ETNK1 IBTK WDR43 G3BP1 XPNPEP1 TASOR2 ARPP19 DDHD2 PRPS2 COMMD3 PRKAA1 MTIF2 GALE ARGLU1 COQ2 CDC123 RPS27L MRPS15
TGFBR2 PARP1 NOL8 HINT1 CMPK1 UPF2 ANP32B WDR12 FHL2 PAIP1 SET LRPAP1 GTPBP8 RNASE7 USO1 BECN1 COX6C TMSB4X AVPI1 CCNI LAMC2 S100A2 FABP5 TARBP1 BLVRA
NDUFS5 FKBP3 RPL36AL INTS13 SUMF2 HNRNPK ABI1 TSNAX DYNLT3 SPTLC1 AHNAK2 CEBPZ TMX1 SNRPE ST6GALNAC2 H2AZ1 PARP4 YTHDF2 MGST3 CNIH1 COX7B KDSR COMMD3-BMI1 COX7C TIMM13
PPA2 TFB2M CD81 LDHB RLIM COPB1 DHRS7 G3BP2 DHCR7 CCT6A GRSF1 MOAP1 YAP1 UGCG UBE2D3 SNX24 ZMYND11 UQCRC2 CSNK1A1 PRELID3B SOX15 AKAP8 MARCHF7 FASTKD3 PALS1
KLF5 IGFBP7 TXLNA WSB2 RPS27 CLK4 NSA2 ATP6AP2 SLTM MRPL33 SMAD2 ARPC5L HNRNPDL RPL36 SCRIB ACSL3 SLC12A2 NIT2 TIGAR TMBIM4 SIGMAR1 RPS29 PABPC1 EFNB2 LUC7L3
ESD RIOK2 DCK POLR2B ITGA6 ALG5 NRBF2 ZC3H7A SRSF2 POTEF UQCRQ WDR1 KRT6A OXCT1 RPN1 PFKP GGNBP2 JARID2 ATOX1 PPP6C PPP2R2A DHTKD1 KRT81 EIF4E FBXO7
GOLGA8A TRIP12 TPM4 HDAC2 TWF1 IRX4 AKAP11 EZH2 B2M RFK BICD2 GNPAT CCT4 ENOPH1 GALNT2 CASP7 MIS12 FGFBP1 CAPN7 PABPC3 ATP5IF1 LRBA ATP5PD WAC ARL5A
GCNT1 CTSV ASDURF CLIC4 HDAC1 SLC30A9 TSPAN14 PPA1 ABCB7 REEP5 NDUFS4 KRT16 ADO H3-3A CORO1C ALCAM EAPP LARS1 MEMO1 MED23 SERPINB1 GYG1 DNAJC9 ADAM10 TBCA
EXOC1 RSAD1 PSMD5 WDR11 TIMM9 RAP1GDS1 GAPVD1 SMYD2 NCOA4 MGST2 SLC46A3 ITGB6 RNPEP NPC2 IDE COX5A GIN1 PRPF18 MRPS30 S100A11 KCTD3 TMEM184C SKIC8 SCD IMPA1
PSMA3 CRTAP PYROXD1 NDUFB3 NDUFC1 ITGB4 TMEM106B ISCU PSMD8 LDHD LAD1 TAC4 RAI1 RPS26 SEMA4D RPS13 ENDOG NANS ACTN1 APPL2 ATP5F1A CCDC6 EIF4B UTP3 PTGDS
SECISBP2L UCKL1 GNA11 CEACAM6 NOLC1 CHPT1 RPL6 MICA YIF1A NCK2 LANCL2 CD164 ATP13A1 C1GALT1 CHMP4B DDIT4 AIMP1 KANSL2 BIRC2 CNRIP1 EIF3I SLC6A15 ATP5F1C TAF1D SLC35D2
TSPAN3 YRDC SUB1 LANCL1 PALLD CBX3 BMS1 ATP13A2 OXSM HSD17B12 LOC128031832 MISP HNRNPR RPLP1 RETSAT HNRNPF NAA35 MRPL3 YWHAB MAP4K4 YTHDC1 SEC23A CLNS1A TRAM1 LAPTM4B
SEC31A AZIN2 TOR1AIP1 CTSC COXFA4 LRPPRC PRPF39 DAAM1 TRAPPC8 PWP1 PSMB1 NUDT18 MAP7D1 CCDC59 LGR4 EMC6 SREBF1 PCNA RNF4 MSN PRKAG1 DPP3 SLC41A3 RNF103-CHMP3 DPY19L4
CDC25B KIF23 MYCBP RDH11 CSNK1G3 DCLRE1A LOC128125822 CLINT1 BST2 NUP54 LAMB3 ATG9A IER2 EGFR NHP2 GNAI1 DSG3 TOMM20 PPP1R8 GTF2H5 MRPL34 RCOR3 ATP5PO PHF11 TDG
PRMT3 UBB TOM1L1 NEK9 MTMR6 TM9SF3 KIF20A TCN1 RBBP6 VPS28 SLC25A32 SRP72 IGF2BP2 SMG8 ANAPC5 KRT6B SRRM1 RDH14 DCPH1 RPL30 VPS26A PRDX1 ERGIC2 PMF1-BGLAP CCNA2
RBBP4 LYSET JMJD1C FRS2 RMDN1 WASHC4 MRPL39 ACY1 SLC19A2 MAPKAP1 SNRPG EIF4EBP3 VAMP3 COMMD8 DNAJA1 MAP1LC3B RPL34 UBP1 UQCR10 AKIRIN1 FRYL ARL4A INTS12 RPL39 XRCC5
SH3YL1 F2RL1 TMOD3 SCAF8 ATP5MJ MAP3K4 SSR1 RSRP1 SEC24A CYB561D2 MAP7 BUB3 XPO1 ITGAE MITF BACE2 GNG10 IFRD2 ATP5ME KRR1 PLEC PCMT1 GLB1 VCP TLE1
FDFT1 BCLAF1 RPL27A MRPL12 RHOA RPS3A CD59 NRDC TBC1D4 RAB22A ATP5F1E SEC24B CLTA SPINT2 TAF9 SFPQ XPOT UTP20 GALNT1 GMDS HIGD1A NAE1 RBFA TBP FPGS
HNRNPD PHACTR2 GMPPB GALNT15 PTS DHX15 UAP1 ALDH18A1 LOC128966597 PSMD12 RPS7 HSPA8 USP14 ARPC5 ZC3H15 LIMA1 USP21 TMEM131 PRRG1 MED4 SH3BP4 PSMA4 HMGB1 MDH1 BCL7B
TMEM168 STK26 ARPC1B ADI1 DDX1 ANXA5 ATMIN EIF3E PSMD10 RPS6KB1 LGALS3BP AP1AR ANP32E CERS6 LSM1 SMPDL3A GOLGA7 PJA2 SACS TDRD7 SPRR2B RPL37 PRPF4 SEC11A SLC75A1
HDDC2 DKK1 PTDSS1 LOC102724428 ABCF3 MRS2 UQCRFS1 PCBD1 TJP1 TNS4 ZC3H11B IGF2R PTER ISCA1 SUPT16H LXN CAV2 TMEM33 RPS8 KANSL1 GNL2 SEMA3B HNRNPA2B1 GPATCH2 COX5B
S100A9 NME2 LOC112694756 NPR2 BCAP29 CAPZB CRK AHCTF1 LGALSL TRIAP1 NDUFA8 CDKN3 POMP CSE1L ITCH SPCS1 ATP6V0E1 GDI2 RPL35 URM1 NEDD4 RPL13A PIAS3 LIPG RPS6KA1
NAA15 OLA1 OSBPL1A TMCO1 SEC61B HADHB KPNA2 TIMM17A DNAJB1 RABGGTA ALDH9A1 DUS1L SERBP1 UCK2 MCAM EGR1 PTPN11 CCT7 DDX42 SUCLA2 EMC7 CALML5 PRKAR1A LYRM2 APOO
MTR STAT3 MTUS1 SUCLG2 SULT2B1 GPBP1L1 DUSP5 RPL17-C18orf32 MYZAP CLN5 PPP3CA SYNE2 IMPDH2 RPS4X SNX4 RPS6 SUCO SRSF3 DSC3 LSM8 TMEM185B GDE1 NDUFS2 CTSB DTD1
ASAP1 ANKRD17 EEF1B2 NETO2 SLC25A5 RNF103 NCBP2 SMARCA5 DCLRE1C RBBP7 PEBP1 NPIPB5 RPL9 KRT5 YARS2 SERPINB3 TSPO PCDHB11 CD320 GJB3 ZNF207 ARL6IP1 RPL21 RPP38 PRMT5
YTHDF1 ANO10 PIGF NPC1 LIN7C KMT5B TMA7 PSMD14 PAQR6 PHC2 RABAC1 CRTC3 IGFBP6 LDLR ELOVL1 PTPN13 LAMP2 ZNF24 RPLP0 ANKLE2 YWHAQ TCERG1 ATP5MC3 RPL23A RPP25
RPS12 HSPA14 HMGCR RWDD1 RPL7 RNF220 CHMP2B CCNG1 YTHDF3 PITRM1 GPM6B SFI1 SLK SLC39A4 DCTN4 RAN GCSH UQCR11 KIN KRCC1 GOLT1B PKP3 DOLK RBM25 IL6ST
ATP5PF TMEM135 EXOSC8 MAPKAPK2 SNAPC1 FAM53C RPS19 SH3D19 DVL1 MACF1 DAZAP1 LRRFIP1 KIAA0232 TERF2IP COMMD1 MRPL42 MAK16 ACTR2 SPRR1A WASHC3 SRPRB SLC31A2 UBC MPPE1 CACYBP
NME4 CAPZA1 CTPS1 RPL32 TMEM126B HEATR1 MRPS16 GPHRA DNAJC10 PIK3C2A ARPC3 DCAF6 ERH PGRMC1 SMAP1 AFG3L2 OSBPL9 NMU GZMK STAP2 RALGDS SEC16A CDC73 LTN1 ALDH3A1
TACC3 TFF1 PDCD10 GTF3C3 TJP2 CHIC2 SUZ12 SLC27A2 SPINK2 PSMD1 NDUFA1 S100A6 GRB14 BNIP2 KIF2C CTR9 RCOR1 ECHDC1 WAPL ALDH1A3 DMAC2L SLC7A6 MTHFD2 MTX1 RPL41
WDR82 CLCA2 CNIH4 LTBR PSMB7 RPS18 CDA TPT1 NPM1 HSPA5 MRPL58 MAGED2 BCL10 MRPS33 LOC124907782 PIGO RRAGC CDKN2AIP PCMTD2 RPS17 PNPO NEMF RALB MEAF6 MRFAP1L1
PMPCA CXCL13 COX7A2 KCTD9 CPM HP1BP3 QDPR ELOF1 ZNF106 TRIM32 EEF1A1 RDX S100P XPA RPL12 TGFBI AKTIP POLA1 PPP1CB ECPAS DSG1 DCBLD2 P4HA2 ID2 TUBA1B
MPHOSPH8 PHKB HNRNPAB RXYLT1 TECR TOR1AIP2 RPL14 NARS2 MYO6 TSPAN13 RUVBL1 TMEM11 RPS10 TSR1 CD46 SCYL2 GZMA SCYL3 ZNF7 DLAT RABGGTB GIPC1 PRKAR2A NEFH PLIN3
TMEM50A SQLE INPP5A OXLD1 SMTN NDUFB6 LAMC1 F3 TTK FBXW2 HADHA ZNF185 TM4SF1 RPS2 CAPRIN1 SEC61A2 PTPN12 HEXIM1 STAM SRFBP1 CALM1 MELK PAQR3 RBM39 TRIM16

Set: CRCGN015_MCF10A_48H:O11
amsacrine 32.38 um perturbation at 48 h in MCF10A (Carcinogenome)
